Gene list: GATAD2A
Organism: Homo sapiens
Source: Harmonizome dataset CM4AI KOLF21J CRISPRi Gene Perturbation Atlas
Set type: gene perturbation
Association: gene-gene perturbation associations by differential expression of gene A following perturbation of gene B
Measurement: gene expression by RNA-seq
GATA zinc finger domain containing 2A.  (NCBI Entrez Gene Database, 54815)

Increased expression (229):
GZMA, CD93, TMEM225, CSRP3, SLC26A9, KNG1, SERPINA10, SLC46A2, IGFL3, ENTHD1, EGFL7, CST11, PLCXD3, OR2A5, ANLN, C1orf162, CYP2F1, ARL5C, DMP1, GGT6, PRB2, TMEM95, RAB44, RS1, TMEM176B,
PRELP, S100A1, WNT8A, OR5V1, HBM, LBX2, B3GNT3, TRPC5OS, CHD2, CPLX3, ASGR2, COPZ2, DLL4, KIF2C, MUC2, CYP4A11, CEP295NL, SIGLEC7, GDNF, UNC45B, FMN2, C9orf152, KCNE4, TMEM89, SPON2,
LOC122394732, PLAAT2, CPHXL2, MISP3, ALDOB, DDC, OTOF, TAS2R60, GPR35, DNAAF1, OR2T8, RTL9, PLPP4, DYNLT4, COXFA4L2, OR56B2, SPATA31H1, CIMIP2C, SMIM42, PPIAP39, GSG1L2, MEIOSIN, H2AC1, SPEM2, SPATA31C2,
SPRR2A, FGFBP2, STARD6, PGLYRP2, SBSN, S100P, CCR3, EXOC3L1, PRR4, RUNX3, SH3TC1, FRK, GDF9, ACE2, MYZAP, TMPRSS5, IQCF1, SRPK3, WNT16, SERPINA1, ABCA9, NDP, MS4A5, LTB, SLC45A2,
PTGDR, ANKRD63, CDHR5, AMOTL1, DDI2, MAB21L2, SHISA8, VWA3B, MS4A7, IL1B, TEKT1, NAF1, CST4, CSTA, NTSR2, ZNF678, MAGEB17, OR9Q1, ZP2, SSUH2, MYADML2, MORC1, KCNK4, DYDC1, PPP1R14C,
EGR2, PABPN1L, GPR146, OSR1, ESPNL, PLA2G5, EOMES, C22orf31, MB, GOLGA8K, GCNT3, OR52N2, ADGRL3, FAIM2, NKX6-1, PTPN20, ITGB3, TAPBPL, CDH17, CRHBP, VAV1, ADGRD1, IBSP, AKR7A3, NXF2B,
CFB, PIK3R6, MMEL1, SMCO1, PSMA8, SMCO3, TEX38, TEX35, GREM1, ZC2HC1B, TTC36, FXYD2, ANXA2R, METTL21C, SLC10A5, CD3D, CD8B, NUTM2B, C5orf46, VWC2L, HIC1, GPR179, FLNC, PRDM1, SERPINC1,
EPO, PIK3C2G, CD86, NUP58, PEX19, SNX27, SH2D6, CD52, S100A14, C11orf16, PMEL, PPM1G, CLMB, SLC5A10, PERM1, PTPRQ, ARRDC4, SCARA5, LAMC3, C15orf40, ZBTB4, AOC1, EMC8, MSRB3, AAR2,
REXO5, SPATA6L, NBEA, PTCHD4, MPDZ, MEIS3, SIN3A, TRIM24, ZNF277, OSBPL3, MIER1, CRMP1, FAM8A1, DRC10, HTR7, IMPDH1, ZMAT3, CAMTA1, CLK3, TET1, OLFM2, SLC51A, DNAJC5, SAMD4A, WSB2,
AGPAT5, RAB29, MYADM, GALNT6

Decreased expression (123):
SLC51B, KCTD4, RDH16, OIT3, ATP1A4, TERF1, GATAD2A, KIF2A, SLC39A4, TMCC2, STAB1, GBA3, GPBAR1, CFAP221, FAM53A, BIN2, ACSM1, TMEM167A, PDCD1, SAP25, SIRT7, TAS2R1, MESP1, RIPPLY2, UBA52,
TLE6, TMPRSS9, TSPAN16, C10orf105, DUSP9, SPDYE6, ZNF98, KLHL35, KCNJ4, RIMBP2, HORMAD2, CHST5, EHD3, HCRTR1, LOC122455342, NREP, EPHA8, CCDC159, ZNF398, OGFOD3, OPCML, HOMEZ, H4C6, SLIT3, SGTB,
CXCL6, POLD2, DNAAF3, SLC19A3, ST8SIA6, CDC50A, RASGRF2, ARHGAP11B, H4C2, OGFRL1, TSC22D4, ARSD, ACLY, TSNAX, BMP8A, KRAS, ABCA5, PRSS3, WARS1, DNPEP, ZNF565, YIPF5, DCDC2, RNFT1, INTS6,
POLR2C, SKIL, RPS6KA5, CYP2J2, PTP4A3, ZNF582, DPF3, SPAG4, RBMX, CTDSPL, ABCB8, SHPK, UQCRB, PTPRF, GLYCTK, CALN1, LPAR1, PPP1R3F, ZNF234, MAML3, NR2E3, MRPS33, IRS1, HMGB3, INTS7,
TWF2, STEAP2, ZNRF1, LYSMD4, NPTN, CHTOP, TLL2, DHX33, DNAJB14, YTHDF1, UCHL5, CTCF, NEU1, RPS28, SUPT16H, ARHGAP29, BTBD2, CTTN, TTLL12, PPHLN1, AKAP6, FRG1, TRAPPC9
